Organism: Homo sapiens
Source: Harmonizome dataset CM4AI KOLF21J CRISPRi Gene Perturbation Atlas
Set type: gene perturbation
Association: gene-gene perturbation associations by differential expression of gene A following perturbation of gene B
Measurement: gene expression by RNA-seq

Increased expression (552):
KIF26B, TRAPPC2, FOXO3B, SPATA20, ARFGAP1, ZNF442, CORO1C, RAB37, S1PR2, FOSL1, PDLIM3, NUTM1, FAM50B, MZT1, CASZ1, C16orf96, SARDH, RHCG, ENOX1, DRAM1, ZNF623, SLC29A4, IGHMBP2, DTX1, USB1,
TRMT1, SORCS2, PRSS12, VWA1, PPP1R1C, CASP2, GALNT14, TICAM2, PACSIN3, ATP12A, CATSPER4, VPS9D1, GOLGA6L9, DBP, HECA, GPC1, EFNB1, SMAD6, FAM13C, MAP3K14, RAD21L1, TSPAN11, FBXL6, PGGHG, ENC1,
SERHL2, ODAD2, L3HYPDH, PLEC, CRIP2, VGLL3, TMEM9B, ANKAR, SLC25A35, DEPDC4, ZBTB8A, IPMK, HIVEP2, CALR, SOX8, AP5S1, STKLD1, FOXA2, WDR88, C5orf63, SMN1, KREMEN2, TRIM35, ALK, HEATR4,
IRAK1, HPCAL1, SOX15, SCN2A, BOLA2B, FA2H, NCF2, ZNF469, INPPL1, SLC4A9, PNMA2, IKBKE, OGDHL, HYAL1, A4GALT, GRHL3, FBXO8, PLXNA3, ZBTB32, TRIM45, ZNF664, ARRDC2, PER1, TDRD5, MBTPS1,
HPGD, PTGER2, FAM194C, INA, GNG11, NPIPA1, FST, PBDC1, ASNS, BRPF1, SYNDIG1, JCHAIN, BMP1, AVP, PSTK, PPP1R7, PARD6B, TMEM200C, GSG1, ADAMTSL4, TRPV5, ADAM33, EPHX2, EPHX4, NINJ2,
SLC16A3, BGLAP, KCNJ6, CMYA5, IL17RC, LRRC57, ATPAF2, MEI1, FNDC7, SLC30A1, GCKR, H2BC10, SLC39A5, RET, TRIM73, SEPSECS, VAMP4, SIRT5, FSD2, PHKG1, AKR1C1, NME5, COL4A3, ZBTB25, TMPRSS7,
ABCC11, ANO7, CSGALNACT1, LPIN1, SH2D2A, FAIM, DUSP2, ACTA2, ZNF225, KCNQ1, NEURL1, ASB6, SYT12, LAMA3, ADORA2B, PAF1, LMTK1, ABHD14B, BST1, C11orf71, MYL10, DOK4, TMEM192, HTRA3, MYH2,
TMEM35A, DNAAF11, INKA2, ODAD3, CMKLR2, MISFA, INSYN1, C17orf113, C19orf85, LINC02762, SLC67A1, H4C1, RBIS, ADPRHL1, CD300LF, CAPN3, CLDN19, FKBP2, LAT, TUBGCP6, NHLH2, ZNF71, ACAP1, RIPOR1, SPMIP10,
ATG2A, E2F8, LIPI, SLC4A11, LRFN3, GDA, OR1F1, SLC25A14, STAR, IRF1, IRF9, TSGA10IP, DNAI2, DNAI1, GOSR1, RNF152, BAX, WRAP73, TCP11L2, SCARA3, FAM3B, FPR1, KLF16, TMEM59L, CPNE9,
HACL2, FOSL2, RNF212B, BBS10, C1QTNF3, TMEM41B, BAK1, CASKIN1, PLEK2, THSD7B, KIAA1614, MYO18B, CNGA1, GPATCH1, PRKCD, CYP2F1, FAM78A, PEX12, FPGT, GAS6, LYSMD2, ICOSLG, TMCO6, SGK1, S1PR3,
HAP1, FBXO24, PODNL1, FXR1, NLRC4, GNG8, CMTM1, RASL11A, PLA2G4A, LSMEM1, SRSF11, SKAP1, STBD1, CEL, KIAA0513, DUSP28, MESP2, GP1BA, RPA2, ABCB4, MATN4, SPATA32, GOLT1A, KBTBD3, STARD10,
PHYHD1, ZNF513, ZNF211, ZNF214, PLGLB1, TSPYL2, EXOSC4, SLC24A4, TARBP2, FZD8, FZD4, NRP1, EPOR, DNAJC28, PDGFRL, TXN2, ACRV1, LRP2, HHAT, KDSR, P2RX4, TAC4, SLC52A3, SCARF1, F2RL2,
CDH12, MRAP, CCNDBP1, LOC728743, C2CD4C, PCDH17, DHH, SNED1, LRRN2, OR52K1, HPSE2, THBS2, SMIM24, DXO, ANTXR2, RFX4, TCEA3, RAB40B, SERPINI2, ZNF706, PDHB, ZNF707, ZNF709, ZNF598, SPIRE2,
SLCO1A2, SV2C, C11orf98, PALM, CXCR2, KRT222, VWA7, GALNT4, GRM5, WDR13, CBR3, PLAC8L1, DHRS1, LXN, LGALS14, GREM2, ASAH2B, TTC38, MAGEH1, NMBR, FAM151B, RHOB, PLCE1, TFCP2L1, SPATA17,
MYOZ1, DPY30, HFE, RDH10, LAMB2, ANGPTL4, ANGPTL6, OPN1SW, GALE, GALC, SYS1, NKAIN2, CSF1R, CD247, IL18R1, BCAS2, EPN3, APOL6, LYPD1, CALCOCO1, ITGB8, TNFRSF10C, ZNF536, RHBDF1, CPEB2,
ITGA2B, TP53INP1, MAP10, RAB33B, OLFML2A, SLCO1C1, GJC3, TEX30, SGCZ, EEF1A2, NPC1, FBXL14, ANKRD42, MSH4, CPXM1, FAM228B, SLC25A26, ANXA6, PRPF31, RAP2A, IREB2, CAMK2G, WAPL, SNAP23, CHKA,
DTYMK, POLA1, NIT1, GOLT1B, NOMO3, FAM216A, SLC22A3, ZBTB24, PC, CREB3, TIMM21, ZNF273, EIF2AK1, DDX46, KBTBD2, FIP1L1, CALU, MFGE8, CLDN6, TRPC4AP, CCT2, SNRPD1, ITPR1, HPRT1, MED1,
RBM26, GOSR2, MYH9, TMEM38A, ZNF317, TWF1, MRPL12, CFAP20, NARS2, CCDC85B, COX8A, PSMD5, TOP1, TBC1D16, KRI1, VLDLR, RTN4IP1, MMD, PEF1, MAN1A2, EIF4E3, TAF6, TSC1, HMCN1, MED21,
URI1, RBFA, TBC1D31, SPECC1, RWDD3, UBA6, NOLC1, MRPS2, AEBP2, TTLL7, RAB30, CCSAP, ZNF740, ATF3, KCTD5, MMP11, ZC3HAV1L, CXCL5, ZNF563, ZNF775, TVP23A, UGDH, KRT19, DIS3, FAM162A,
HNRNPH1, SREK1IP1, RAP2B, SGTB, ZNF620, FAAH2, PRPF18, ABR, PYCARD, TMEM59, SDC2, ACTR10, GSTCD, MIDN, ARFGEF1, ATP1B3, METAP1D, RAB5A, CENPQ, WDR37, NOL8, PI4K2B, ROCK2, EPHB4, TOMM20,
PTPN11, TNFRSF10B, AATF, SKA2, MARF1, THAP9, PHF2, EXTL3, RBM23, SLC4A1AP, ANKRD10, IPO9, POLR3G, HEMK2, FERMT3, FAM133A, ZNF34, LSM14B, ACOX3, RTEL1, PIGV, SACK1E, UBE2J1, SARS1, RNF111,
NECTIN2, NGDN, TUBGCP2, TRAPPC5, FAM117A, RPL24, TBC1D7-LOC100130357, FNBP1, KIAA1217, NINL, ZNF431, GMPS, PEG10, AGO1, SF3B6, SLC38A9, BECN1, SAMHD1, FNDC3A, NLK, SLC25A32, FOXO3, RAB11A, DRG1, NUP210,
SERPINH1, BLM

Decreased expression (352):
WDR19, UBE4A, GSKIP, DHRS11, MYBBP1A, BCL2, GALNT2, SUCLG1, ERMP1, AP1S3, ZDHHC16, TMEM123, PLEKHA6, HEXD, HSPA1B, NKAIN3, PPM1L, CDHR3, DNM3, PTPRG, PCK2, PCGF3, CREM, UBE2Q1, ZBED3,
ABTB2, GFOD1, SLC25A12, LEPROT, GFOD2, CBY1, PHF8, MTFR1, COPS7B, SEC22B, GTF2E1, KPNA6, RALGAPA2, CCNL2, RBMXL1, RMND5A, USP13, NARF, SRCAP, STON1, SHROOM3, ATP6V0D1, ARRB2, DCTN3, PLEKHM3,
SH3PXD2A, GGH, UBA3, DIPK1A, TAX1BP3, LHPP, PCBP3, SELENOS, SMAP1, FAM76A, DHTKD1, H2AC6, EXT1, BUD23, ZCCHC9, ZNF260, IBTK, MAP2K3, SIX4, EPCAM, FBXO41, GET1, ANXA4, PIK3C3, LETM1,
TMEM165, GTF2B, ZMYND19, PRICKLE2, GSTO1, ATXN3, MAPK10, CLASRP, ATP8B1, ZNF146, RFX3, G6PC3, CSMD1, GCHFR, TENM3, DAP3, ATP6V0A2, CADM2, SULF2, TAF11, CUEDC2, LMAN2, KPNA2, SPAG16, PUSL1,
BAG2, DDB1, AGAP1, LDAF1, U2AF2, MTA1, ENTR1, MYC, USP8, FKBP4, NUMA1, NIPA2, CNOT6L, PTCD2, DCTN6, CCNL1, AFDN, OPCML, RAB11FIP2, RAB43, SELENOV, FKBP15, ZNF821, XRCC3, ZNF395,
PGGT1B, LENG1, PSTPIP2, POGLUT1, TMEM41A, MED9, LYPD6B, POLR2M, TMEM268, MIF4GD, FAM174A, PCDHB5, NSMCE1, BCKDHA, ARMCX1, CNIH2, FYCO1, ALDH16A1, ZNF133, ANO8, ZNF182, ZNF689, TXLNG, STRIP2, DFFB,
SAMD8, CTTNBP2NL, GTF2H2C, MREG, SMG8, NAPB, ANGEL1, CDKN1A, DHX9, CAP2, RO60, BUB3, G6PD, ZNF808, ATXN1, LINC02610, TTF1, ZMPSTE24, SAR1B, TMED5, YTHDF1, AK6, MECR, ESCO2, CFAP97,
PIEZO1, DAZL, MAP3K20, RUSF1, ZBTB7B, RTL6, CBLL1, PCTP, ZSWIM9, B3GLCT, CFAP298, POLG, SFXN5, VSIG10, DHRSX, PHF21B, TENM2, NDC1, ATG16L1, RHOXF1, PRRX2, TPO, MRPS15, MAL2, FEZ2,
CHPT1, PUS1, KIN, COX7A2L, CCAR1, MRPL37, ZNF708, NOL12, KRR1, GUCA1A, ATP23, ING4, MNAT1, RANBP6, POGLUT3, LCTL, TMEM266, ZZEF1, DOT1L, USP40, BORCS8, CREBRF, ASPHD2, SLC35D2, SERTAD3,
LCA5, LIN9, FKBP7, CALCB, ID2, IDS, CRYBG2, GSN, TRIM39, ARHGAP24, F2RL1, PAPSS2, SLC35E1, CDC23, WDR27, NFX1, SCPEP1, GK, CENPT, SYNPO, ANKRD45, ZNF264, MAPK4, ZDHHC24, TMC6,
ANKRD9, STARD13, TIGD4, GNA11, AASDH, SPTBN2, ZC3H10, BAIAP2, ARHGAP25, EIF5A2, UBQLN2, UBE3D, ZNF674, ACTR1B, AGRN, ACSM3, PICK1, VPS51, CHDH, ZNF19, CHAC1, TRPT1, NUDT2, RIMKLA, TAPT1,
EAF1, MACF1, MBLAC2, OCEL1, XDH, ENTPD6, LRRTM3, UFSP2, FGF22, MICALL1, NAGA, CHST10, DOCK8, GLIS3, GADD45G, FGF1, STRA6, ZYG11A, TMEM63A, CAMK2N2, MPI, SFT2D1, ORC5, RIC8B, MTX2,
PHKB, ULK1, SP110, NID1, ZNF839, WDR49, CTSB, PDZRN3, AOPEP, SART1, GAS2L3, CD99L2, B3GAT1, CYP2R1, KRABD4, ZNF559, ARSG, TNFAIP1, CYLD, GGT7, MTERF4, LRFN4, CDC45, IL17RA, SLX4,
KPTN, GMEB1, SOX12, PCLO, LRFN5, ZBTB5, PDE4DIP, ZNF347, CATSPER2, PHC2, ALAS1, B4GALT7, CEP41, UBTD1, UROS, SPHK2, ELL2, DHX32, PARK7, CBS, TMEM43, FARP2, LYPLAL1, PPM1A, USP38,
LINGO1, ENTPD4

Gene set: TTF2
transcription termination factor, RNA polymerase II. This gene encodes a member of the SWI2/SNF2 family of proteins, which play a critical role in altering protein-DNA interactions. The encoded protein has been shown to have dsDNA-dependent ATPase activity and RNA polymerase II termination activity. This protein interacts with cell division cycle 5-like, associates with human splicing complexes, and plays a role in pre-mRNA splicing. [provided by RefSeq, Jul 2008] (NCBI Entrez Gene Database, 8458)
